Organism: Homo sapiens
Source: CM4AI KOLF21J CRISPRi Gene Perturbation Atlas, Harmonizome

Up-regulated genes (253):
FLT3, C20orf202, SF3B1, ICE1, ZNF43, PNLIPRP2, CITED1, OR1B1, KIF4B, AKR1C2, GPAM, PADI6, GBX2, LDB3, LGALS2, TRIM74, SLN, SUN3, LOC124902436, PCP4L1, OR52N4, MSMP, PDZD9, H2BC7, FOLR1,
MATN2, AZGP1, SLC17A8, MLX, KLF4, KHDC3L, CNTN6, YY2, ERICH6B, ERFE, SIX6, PHTF2, KCNC2, SMCO2, MINAR2, RGSL1, NPIPB9, MAG, OSTN, SLC4A9, NXPH3, CIB3, ADAM12, NPAP1, BDKRB1,
OLAH, PAGE4, GOLGA8M, ADAD2, TNNI2, TIGD3, OCSTAMP, PLVAP, TMEM238L, ROPN1, ASPM, MRPL46, TBX10, LOX, ZNF630, EPN3, DEFB109B, CRYGB, CFAP46, OC90, CITED2, ZNF528, CIAO1, RSPH10B, TAS2R46,
UBE2U, HS3ST2, SPACA5, SPINT3, TDRKH, BDKRB2, S100A14, MILR1, LANCL3, DSPP, DDX53, CEACAM8, FOXF1, PRDM4, ATP10B, FYB1, PFN4, HAPSTR1, WRAP73, GOLGA7, SEPTIN12, ZNF611, KDM3A, RIOX1, GOLGA6L4,
THEMIS, PDZRN4, EPOP, GABRR1, TPH2, HNF1A, PCP2, ACSL5, COX8C, TBR1, CTTN, TLE1, AQP8, ZNF575, JAML, ICAM4, CAPN2, GPR52, TICAM1, TEX46, SPATA9, SLC5A11, CYP46A1, RAB39B, SIGLEC11,
CHRNB3, ANKRD60, OFD1, MTARC2, CCIN, CLDN34, FOXN4, BRICD5, KCNS3, ZNF703, LGALS7B, SPINK13, SLC22A24, MRLN, FSTL5, NPFF, DEFB134, SPI1, SMIM22, LPAR6, NCR3, DPRX, PABPC1L2B, CHRNG, MRPL27,
HORMAD1, CTSK, RLF, CST7, FOXJ1, EFHD2, ZNF436, LAS1L, AMER2, MYH13, TRPM8, MAMLD1, PLGLB1, CIZ1, KLHDC1, SERPINA5, GHRL, SULT1A4, GALNS, FER1L6, APOBEC3H, MYF5, LPO, PGA5, HMX3,
FCGR2A, CABIN1, CYP2E1, PLAC8L1, SELE, TACC3, CCR9, TTPA, SCNN1G, TMEM229A, ZNF527, BICD1, TSPAN1, LY75, CCR4, CACNG3, ADAM2, H4C14, REELD1, OPRM1, SREK1IP1, RDH5, HCRTR1, SPMIP7, CRTAM,
SPACA3, OCM, NCAM1, MGARP, LOXL4, FBXO40, ADRB3, INTS1, OR7D2, KRT80, MS4A6E, ABCG5, MSX1, LUZP4, KCNK18, PCDHB11, C2orf66, MUC16, ACE2, S100A1, PCDHGA2, ROPN1B, SH3D19, LAPTM5, SPMAP1,
DYTN, SLC5A1, POLD3, POU3F2, CSTA, RIIAD1, FRK, PDLIM1, CHIT1, PRR15L, SERPINB8, HSPB7, PCDHGA3, PRND, TGFB2, SOSTDC1, CCDC198, GLS2, ESR1, GP5, TMEM235, TMEM179, PMVK, SFTPB, PIN1,
GPATCH1, CYBB, GSG1

Silenced gene: TMEM106B
